Gene list: CPC016 NEU 24H-su 5416-10.0
Species: Homo sapiens
Database: Enrichr library LINCS L1000 Chem Pert
Set type: genes differentially expressed after treatment with a drug or compound
Resource: https://clue.io/

Up-regulated or higher (47):
ABCC6 ABCC8 ARHGAP28 ASMTL ATN1 BNIP3 CAPZA2 CCHCR1 CD47 CDC42EP1 CDT1 CHD1L CHRM2 CLEC16A CRELD2 CTRB2 DCAF8 DCUN1D4 ESR1 FBLN2 GAPDH GNAS GNL3L HADHA HCG4B
IFNA2 KIF15 KLF1 L1CAM LPAR2 MVB12B NFIB NPAS2 NUDT21 PODNL1 PRG4 PRKCH PSMA7 SMAD3 SOX11 ZNF10 ZNF839 ZNF84 ZNF93 ZNRF4 ZZEF1 ZZZ3

Down-regulated or lower (40):
AHCYL2, RAC2, RFC5, CLEC7A, LBP, CPOX, AP1S2, ASS1, PVR, RAI14, FN1, EPS8L2, LSR, ANKRD13C-DT, RRN3, PTPN21, ATP6V0E1, SKP1, CLEC4A, CALY, SENP6, ATP2C1, DOCK6, SKIC2, CYP39A1,
ETHE1, DENR, NDUFAF5, COCH, KAZALD1, VAMP1, PGAM1, DHRS2, ACAA2, HOXD10, ASGR1, CTSD, STAMBP, ARHGEF18, ESRRA
